Organism: Homo sapiens
Source: Enrichr library LINCS L1000 Chem Pert
Set type: genes differentially expressed after treatment with a drug or compound
Resource: https://clue.io/

Up-regulated or higher (75):
ABCD3 ADGRG1 ADH5 ADRA2A ADRA2B AKT3 ALG8 ALMS1 ANPEP ANXA7 ARFIP1 ARID5B AURKA BCAP29 BCL6 BTBD2 BTF3P11 C11orf71 C2orf68 C5 CACNG4 CACNG5 CAST CCNB2 CCT8L2
CD3G CD4 CDC14A CHCHD7 CLEC4A COPZ2 COQ8A CTSE CYP1A2 CYP2E1 CYP2W1 CYTH1 DAPK1 DNAJC6 EPS8 GALR2 GCLC GLP2R GRM5 HAUS5 HEMK1 HNF1A HNRNPH2 HS3ST3A1 HSPA1A
HSPH1 IGHM ITGA7 ITGA8 ITGB3 LAP3 LGI1 NALF2 NPBWR2 NPHP4 NR2F6 PCM1 PMP22 PMPCA PNLIPRP2 PPFIBP1 PTGDR PTK2B RARB REEP4 SLC14A2 SMYD3 ST3GAL6 TCF12 TRIM13

Down-regulated or lower (57):
DLEC1, RFC2, TAPT1, CALU, H2BC8, ABCF1, ABCA6, L1CAM, ACSBG1, CEP135, AQP1, TSR3, AKR1B1, HNRNPAB, CD86, CAT, NR4A2, BNC2, CARMIL1, CHRD, ARMC9, NR0B1, CPNE3, CHI3L1, KXD1,
CLDN7, SYK, NQO2, LDAH, EED, ADAMTS7, CDK13, AMACR, ALX3, IPO9, BCR, CREBL2, ATXN7L1, TMEM97, ATP2C1, FAM149B1, CTRB2, BHLHE40, CMPK1, ZNHIT2, PYY, CHMP1B, BZW1, PLXND1, CD68,
DNASE1L1, XBP1, ABCA5, BRAP, NFX1, SH3BP5, GAS2

Gene list: CPC006 HCC515 6H-sirolimus-10.0
